GATA1
Homo sapiens, Harmonizome dataset CM4AI KOLF21J CRISPRi Gene Perturbation Atlas

GATA binding protein 1 (globin transcription factor 1). This gene encodes a protein which belongs to the GATA family of transcription factors. The protein plays an important role in erythroid development by regulating the switch of fetal hemoglobin to adult hemoglobin. Mutations in this gene have been associated with X-linked dyserythropoietic anemia and thrombocytopenia. [provided by RefSeq, Jul 2008] (NCBI Entrez Gene Database, 2623)

Set type: gene perturbation
Association: gene-gene perturbation associations by differential expression of gene A following perturbation of gene B
Measurement: gene expression by RNA-seq

Increased expression (218):
NYX, B3GALT2, OTOP2, PCDHGB4, GATA3, B4GALNT2, NOD2, GH1, THRSP, LRRC72, CSF3R, NKX3-1, LURAP1L, PTGER1, DMTN, TAFA3, FAM167A, RAD21L1, ZPBP, KRTAP5-11, TEX29, CHRNG, ST6GALNAC1, MUC6, CLEC19A,
CELF6, AZGP1, CPLX4, OSGIN1, SOX18, PCDHB7, SCGB3A1, HCRTR1, MAGEA9, PCDHB6, LMO1, LRRC55, SOST, LOC102724877, PNLDC1, SLC22A7, ABCA4, CSNK2A3, ZNF683, NAA11, SMIM5, SFTPB, SLC23A3, TAS2R8, POSTN,
GRIA2, DMRTC1B, PAX4, HBA1, GALP, KNG1, DRC3, UGT2B4, HTR3C, NDP, SYT15, LTB, BEST3, GDF5, C7, SMPX, SPEM1, SMIM35, PEAK3, ANGPTL8, CCDC9B, UNC93A, PROP1, EXOC1L, GPX6,
C9, CNTFR, GZMM, XPNPEP2, TMPRSS11A, CST11, COL20A1, OR2A1, CLEC12A, DNAJC5B, SLC6A2, SPATA31H1, FER1L6, ADGRG1, OR11A1, VSX2, CLDN9, PVRIG, FFAR2, SLC22A11, TAS2R5, FBXL8, IRGM, COL6A5, NOG,
ZC3H11D, ZNF132, SIDT1, ITGBL1, TFAP2A, SMIM22, CLDN34, CRYBA1, F2RL2, EPGN, EPHA5, SCGB1A1, PRSS55, P2RX3, EFCAB8, HOPX, APOC2, SMR3B, PTRH1, SPINK9, SERINC4, PCDHGA2, SULT2A1, LAIR1, SLC52A1,
EMX2, GOLGA8R, NANOGNB, ANKRD63, OR9A4, AQP6, CALML6, AMIGO3, CD84, RGS4, LY6G5C, POU4F1, FCAR, ADRA1B, TGM4, TGM6, SLX1A, TCN1, WNT2, BANF2, SLC6A20, PENK, POTEJ, NUTM2D, FUT3,
KCNK7, VTCN1, MC5R, NT5DC4, ECM1, PATE2, TFPI, GHRL, LHX6, ACD, PLAC9, CCDC126, TNFSF4, MKNK1, TBL1X, PON3, NPTN, LPIN1, SNAP91, ZNF619, IFFO1, ARHGAP6, SNX9, BUB1B, CD74,
TCEAL9, TTC29, SMIM47, FNDC8, TMEM255A, AP1G2, ZNF804B, APP-DT, ZDHHC22, ARHGAP18, LTN1, FMN1, TRPV4, NUDC, SLC43A3, SMYD3, TRERF1, TPM1, TMEM141, ERCC6, DHRSX, FBXL15, DHX9, RAD1, HMCN2,
PIP4P2, ADGRA3, LSM7, ITGAE, TDG, TMED5, PIK3R4, UPRT, TRIM24, ARIH2, NOL8, ZBTB8B, E2F8, NFS1, C1D, ZNF587B, BRCC3, PHB1

Decreased expression (104):
GP1BA, HPGD, KRT8, PRB3, FAM89A, LCN12, TWIST2, ITIH6, MLANA, INHBC, FXYD3, STARD6, LPA, MEIOB, TMEM213, CHRNB4, GYS2, SCG2, SCARA5, SPINK1, NANOS3, FAM86B2, IRF8, MIA, SLC44A4,
PRR4, PTGS1, SYTL4, FSTL3, UPK3B, KASH5, VN1R1, SLC11A1, ZMYND12, ANO3, ENTPD5, CD200R1, SUN3, ADAM2, IMPG2, TRPM1, C22orf42, ZNF506, BCL2L13, AGER, NLRP2, NUDT15, ARMH3, GNAL, DMAP1,
AGA, FAM110D, TMEM102, SNX27, RPUSD1, RASGRP4, CD70, RNASEH2C, MRPL23, HNRNPA1L3, APCDD1L, CCDC194, GPX3, PRKAR1A, SETD4, TBC1D25, CASR, ATG2B, SLC9B2, TWF2, PRRT1, PSMD1, DEXI, CCDC177, LGR4,
SPATA20, SIRT4, AURKAIP1, HYCC2, FOXK2, GABRB1, CSGALNACT1, IAPP, CDC20, RNFT1, COMMD9, MSMO1, PSMF1, CFAP69, AKR1C3, TAMALIN, RPL31, SLC39A3, CDK1, ZNF613, SIRPA, CCDC196, NAP1L5, BTN3A3, CRYGS,
NOL3, ARMC8, FBXO44, SNUPN
